Organism: Homo sapiens
Source: Harmonizome dataset Tahoe Therapeutics Tahoe 100M Perturbation Atlas
Set type: drug perturbation
Association: gene-drug perturbation associations by differential expression of gene following drug perturbation
Measurement: gene expression by RNA-seq

Increased expression (100):
- HSP90AB1 (heat shock protein 90 alpha family class B member 1)
- RPL23 (ribosomal protein L23)
- RPS12 (ribosomal protein S12)
- NPM1 (nucleophosmin 1)
- GOLGA4 (golgin A4)
- HSPD1 (heat shock protein family D (Hsp60) member 1)
- RPS19 (ribosomal protein S19)
- RPLP0 (ribosomal protein lateral stalk subunit P0)
- RPL18 (ribosomal protein L18)
- KTN1 (kinectin 1)
- GARS1 (glycyl-tRNA synthetase 1)
- AREG (amphiregulin)
- RPS6 (ribosomal protein S6)
- KCNK1 (potassium two pore domain channel subfamily K member 1)
- RPL21 (ribosomal protein L21)
- KIF5B (kinesin family member 5B)
- PRRC2C (proline rich coiled-coil 2C)
- SRRM1 (serine and arginine repetitive matrix 1)
- UBA6 (ubiquitin like modifier activating enzyme 6)
- PABPC1 (poly(A) binding protein cytoplasmic 1)
- DDIT4 (DNA damage inducible transcript 4)
- RPL12 (ribosomal protein L12)
- SLTM (SAFB like transcription modulator)
- YBX3 (Y-box binding protein 3)
- TOP2A (DNA topoisomerase II alpha)
- CSDE1 (cold shock domain containing E1)
- TXNRD1 (thioredoxin reductase 1)
- EREG (epiregulin)
- LIMA1 (LIM domain and actin binding 1)
- HNRNPA1 (heterogeneous nuclear ribonucleoprotein A1)
- RNF145 (ring finger protein 145)
- RPS27 (ribosomal protein S27)
- NUCKS1 (nuclear casein kinase and cyclin dependent kinase substrate 1)
- CHD1 (chromodomain helicase DNA binding protein 1)
- PIK3C2A (phosphatidylinositol-4-phosphate 3-kinase catalytic subunit type 2 alpha)
- ELF3 (E74 like ETS transcription factor 3)
- SERPINB1 (serpin family B member 1)
- PDIA3 (protein disulfide isomerase family A member 3)
- PPFIBP1 (PPFIB scaffold protein 1)
- ERO1A (endoplasmic reticulum oxidoreductase 1 alpha)
- ZNF292 (zinc finger protein 292)
- SLK (STE20 like kinase)
- YWHAZ (tyrosine 3-monooxygenase/tryptophan 5-monooxygenase activation protein zeta)
- SET (SET nuclear proto-oncogene)
- RPL10A (ribosomal protein L10a)
- KDM7A (lysine demethylase 7A)
- CDC42BPA (CDC42 binding protein kinase alpha)
- UACA (uveal autoantigen with coiled-coil domains and ankyrin repeats)
- LDHA (lactate dehydrogenase A)
- ESYT2 (extended synaptotagmin 2)
- MT2A (metallothionein 2A)
- TMEM87A (transmembrane protein 87A)
- SMC4 (structural maintenance of chromosomes 4)
- XPO1 (exportin 1)
- RB1CC1 (RB1 inducible coiled-coil 1)
- ENO1 (enolase 1)
- HSP90B1 (heat shock protein 90 beta family member 1)
- PTBP3 (polypyrimidine tract binding protein 3)
- RPL17-C18orf32 (RPL17-C18orf32 readthrough)
- NAP1L1 (nucleosome assembly protein 1 like 1)
- TMSB10 (thymosin beta 10)
- RNF19A (ring finger protein 19A, RBR E3 ubiquitin protein ligase)
- TPM3 (tropomyosin 3)
- P4HA1 (prolyl 4-hydroxylase subunit alpha 1)
- PPP2R2A (protein phosphatase 2 regulatory subunit Balpha)
- FAM13A (family with sequence similarity 13 member A)
- CBX3 (chromobox 3)
- EIF3A (eukaryotic translation initiation factor 3 subunit A)
- NPEPPS (aminopeptidase puromycin sensitive)
- PHIP (PHIP subunit of CUL4-Ring ligase complex)
- UBE3A (ubiquitin protein ligase E3A)
- SCAF11 (SR-related CTD associated factor 11)
- CENPF (centromere protein F)
- NKTR (natural killer cell triggering receptor)
- MKI67 (marker of proliferation Ki-67)
- RPL35 (ribosomal protein L35)
- HMGB2 (high mobility group box 2)
- KMT2E (lysine methyltransferase 2E (inactive))
- TMF1 (TATA element modulatory factor 1)
- BCLAF1 (BCL2 associated transcription factor 1)
- MTHFD2 (methylenetetrahydrofolate dehydrogenase (NADP+ dependent) 2, methenyltetrahydrofolate cyclohydrolase)
- TOP2B (DNA topoisomerase II beta)
- PPIG (peptidylprolyl isomerase G)
- TPI1 (triosephosphate isomerase 1)
- SLMAP (sarcolemma associated protein)
- HNRNPDL (heterogeneous nuclear ribonucleoprotein D like)
- PLAUR (plasminogen activator, urokinase receptor)
- ROCK1 (Rho associated coiled-coil containing protein kinase 1)
- WAC (WW domain containing adaptor with coiled-coil)
- UBE2K (ubiquitin conjugating enzyme E2 K)
- YBX1 (Y-box binding protein 1)
- EIF1 (eukaryotic translation initiation factor 1)
- RPS3 (ribosomal protein S3)
- COX7C (cytochrome c oxidase subunit 7C)
- GDF15 (growth differentiation factor 15)
- EEA1 (early endosome antigen 1)
- NRN1 (neuritin 1)
- SON (SON DNA and RNA binding protein)
- ARRDC3 (arrestin domain containing 3)
- TAF1D (TATA-box binding protein associated factor, RNA polymerase I subunit D)

Decreased expression (100):
- CD55 (CD55 molecule (Cromer blood group))
- TPT1 (tumor protein, translationally-controlled 1)
- LMO7 (LIM domain 7)
- THSD4 (thrombospondin type 1 domain containing 4)
- GMDS (GDP-mannose 4,6-dehydratase)
- ZC3HAV1 (zinc finger CCCH-type containing, antiviral 1)
- PDE4D (phosphodiesterase 4D)
- FLNB (filamin B)
- MYO1E (myosin IE)
- PTPRB (protein tyrosine phosphatase receptor type B)
- ANXA2 (annexin A2)
- INTS6 (integrator complex subunit 6)
- ZSWIM6 (zinc finger SWIM-type containing 6)
- SLCO1B3-SLCO1B7 (SLCO1B3-SLCO1B7 readthrough)
- GAPDH (glyceraldehyde-3-phosphate dehydrogenase)
- HLA-B (major histocompatibility complex, class I, B)
- RIGI (RNA sensor RIG-I)
- IL1RAPL1 (interleukin 1 receptor accessory protein like 1)
- ACTG1 (actin gamma 1)
- SP100 (SP100 nuclear body protein)
- PTPRK (protein tyrosine phosphatase receptor type K)
- EXT1 (exostosin glycosyltransferase 1)
- BACE2 (beta-secretase 2)
- CATSPERB (catsper channel auxiliary subunit beta)
- IMMP2L (inner mitochondrial membrane peptidase subunit 2)
- MX1 (MX dynamin like GTPase 1)
- ACTN4 (actinin alpha 4)
- HNRNPA2B1 (heterogeneous nuclear ribonucleoprotein A2/B1)
- LRRC23 (leucine rich repeat containing 23)
- RNF213 (ring finger protein 213)
- FUS (FUS DNA/RNA binding protein)
- CCSER1 (coiled-coil serine rich protein 1)
- PARP14 (poly(ADP-ribose) polymerase family member 14)
- STAT1 (signal transducer and activator of transcription 1)
- RABGEF1 (RAB guanine nucleotide exchange factor 1)
- RAD51B (RAD51 paralog B)
- PDLIM5 (PDZ and LIM domain 5)
- IFI6 (interferon alpha inducible protein 6)
- MPRIP (myosin phosphatase Rho interacting protein)
- RPL38 (ribosomal protein L38)
- RPS23 (ribosomal protein S23)
- DENND1A (DENN domain containing 1A)
- RPS29 (ribosomal protein S29)
- MYH14 (myosin heavy chain 14)
- VCL (vinculin)
- EGFR (epidermal growth factor receptor)
- AOPEP (aminopeptidase O (putative))
- RPL34 (ribosomal protein L34)
- LPP (LIM domain containing preferred translocation partner in lipoma)
- FRMD5 (FERM domain containing 5)
- TBC1D8 (TBC1 domain family member 8)
- SLC9A1 (solute carrier family 9 member A1)
- AGAP1 (ArfGAP with GTPase domain, ankyrin repeat and PH domain 1)
- XAF1 (XIAP associated factor 1)
- RPLP1 (ribosomal protein lateral stalk subunit P1)
- FNDC3B (fibronectin type III domain containing 3B)
- CUX1 (cut like homeobox 1)
- PKM (pyruvate kinase M1/2)
- SPINK13 (serine peptidase inhibitor Kazal type 13)
- SQSTM1 (sequestosome 1)
- IRF1 (interferon regulatory factor 1)
- SPON1 (spondin 1)
- ARIH1 (ariadne RBR E3 ubiquitin protein ligase 1)
- FBXO11 (F-box protein 11)
- RPS15 (ribosomal protein S15)
- EXOC4 (exocyst complex component 4)
- HNRNPH1 (heterogeneous nuclear ribonucleoprotein H1)
- DNAJA1 (DnaJ heat shock protein family (Hsp40) member A1)
- PALLD (palladin, cytoskeletal associated protein)
- TAS2R14 (taste 2 receptor member 14)
- NABP1 (nucleic acid binding protein 1)
- NPSR1 (neuropeptide S receptor 1)
- TRIM2 (tripartite motif containing 2)
- IFRD1 (interferon related developmental regulator 1)
- MX2 (MX dynamin like GTPase 2)
- GCNT3 (glucosaminyl (N-acetyl) transferase 3, mucin type)
- RPL35A (ribosomal protein L35a)
- LAMB3 (laminin subunit beta 3)
- RPS24 (ribosomal protein S24)
- POLR2A (RNA polymerase II subunit A)
- KRT8 (keratin 8)
- LARP1B (La ribonucleoprotein 1B)
- CTBP2 (C-terminal binding protein 2)
- ANKHD1 (ankyrin repeat and KH domain containing 1)
- OGDH (oxoglutarate dehydrogenase)
- PSEN1 (presenilin 1)
- SND1 (staphylococcal nuclease and tudor domain containing 1)
- RPS11 (ribosomal protein S11)
- F3 (coagulation factor III, tissue factor)
- PLSCR1 (phospholipid scramblase 1)
- NCOR2 (nuclear receptor corepressor 2)
- BRIP1 (BRCA1 interacting DNA helicase 1)
- MTHFD1L (methylenetetrahydrofolate dehydrogenase (NADP+ dependent) 1 like)
- PATJ (PATJ crumbs cell polarity complex component)
- UBAP2 (ubiquitin associated protein 2)
- NPR2 (natriuretic peptide receptor 2)
- PTPRR (protein tyrosine phosphatase receptor type R)
- RCC1 (regulator of chromosome condensation 1)
- OAS3 (2'-5'-oligoadenylate synthetase 3)
- PCSK6 (proprotein convertase subtilisin/kexin type 6)

Set: Gallic acid (hydrate)_LoVo
Gallic acid (hydrate) perturbation in LoVo cell line (Tahoe Therapeutics)
